# BRD-K19220233_JNK-9L_LNCAP_3_h_1.11_um

Organism: Homo sapiens
Source: Harmonizome dataset LINCS L1000 CMAP Signatures of Differentially Expressed Genes for Small Molecules
Set type: small molecule perturbation
Association: gene-small molecule associations by differential expression of gene following small molecule perturbation
Measurement: gene expression by L1000 assay

Increased expression (60):
- 1060P11.3
- TNC (tenascin C)
- HAPLN1 (hyaluronan and proteoglycan link protein 1)
- MAMLD1 (mastermind like domain containing 1)
- EIF2S3 (eukaryotic translation initiation factor 2 subunit gamma)
- CXCL12 (C-X-C motif chemokine ligand 12)
- EIF5A (eukaryotic translation initiation factor 5A)
- COCH (cochlin)
- CHN1 (chimerin 1)
- CSTA (cystatin A)
- SERPINA1 (serpin family A member 1)
- ABAT (4-aminobutyrate aminotransferase)
- NEBL (nebulette)
- CHRDL1 (chordin like 1)
- ITM2C (integral membrane protein 2C)
- SNX1 (sorting nexin 1)
- CES1 (carboxylesterase 1)
- SH3YL1 (SH3 and SYLF domain containing 1)
- TFF1 (trefoil factor 1)
- KRT8 (keratin 8)
- CST3 (cystatin C)
- EMP2 (epithelial membrane protein 2)
- PTN (pleiotrophin)
- SRPX (sushi repeat containing protein X-linked)
- CDH1 (cadherin 1)
- TBC1D9 (TBC1 domain family member 9)
- CAV2 (caveolin 2)
- SPTBN1 (spectrin beta, non-erythrocytic 1)
- PPARG (peroxisome proliferator activated receptor gamma)
- DST (dystonin)
- ERP29 (endoplasmic reticulum protein 29)
- KRT19 (keratin 19)
- PSD3 (pleckstrin and Sec7 domain containing 3)
- TIAM1 (TIAM Rac1 associated GEF 1)
- HMGA1 (high mobility group AT-hook 1)
- NDNF (neuron derived neurotrophic factor)
- PIR (pirin)
- G0S2 (G0/G1 switch 2)
- CLPTM1 (CLPTM1 regulator of GABA type A receptor forward trafficking)
- SFTPC (surfactant protein C)
- ALDH5A1 (aldehyde dehydrogenase 5 family member A1)
- PTGDS (prostaglandin D2 synthase)
- CD59 (CD59 molecule (CD59 blood group))
- SPINT2 (serine peptidase inhibitor, Kunitz type 2)
- APLP2 (amyloid beta precursor like protein 2)
- TFF3 (trefoil factor 3)
- FABP4 (fatty acid binding protein 4)
- HLA-DOB (major histocompatibility complex, class II, DO beta)
- ASAP2 (ArfGAP with SH3 domain, ankyrin repeat and PH domain 2)
- MAGEA3 (MAGE family member A3)
- LPL (lipoprotein lipase)
- TEX10 (testis expressed 10)
- PBX3 (PBX homeobox 3)
- ADIRF (adipogenesis regulatory factor)
- SCGB1A1 (secretoglobin family 1A member 1)
- GPX3 (glutathione peroxidase 3)
- LTA4H (leukotriene A4 hydrolase)
- SCD (stearoyl-CoA desaturase)
- PSMF1 (proteasome inhibitor subunit 1)
- INPP5F (inositol polyphosphate-5-phosphatase F)

Decreased expression (76):
SST, RBM7, TRIM36, VEGFA, IER5, PHACTR2, HSPA6, NFIL3, MYC, DDX3Y, PFKFB3, SIK1, CITED2, ZFP36L1, CD24, SLC2A3, CDCA4, HERPUD1, PIK3R3, CDK5R1, HOPX, CXCL11, LY96, RFC2, MB,
CD14, SULF1, AURKB, CXCL14, VDR, CD164, CLEC2B, GOLT1B, PCNA, IFNGR1, TOB2, TMEM70, ARID4B, SAMSN1, IFRD1, PEG3, HMOX1, MTERF3, PROM1, CDC25A, CHORDC1, REEP5, CCL5, NRCAM, CCND2,
ZBTB10, KLF10, CEBPB, GASK1B, PLAGL1, ATP1B1, CREB1, DNAJB1, BCOR, AUTS2, TIPARP, DDIT4, NCK1, REG1A, IFITM1, NRIP1, DACH1, TUBA4A, IGF2BP3, TAGLN, TOB1, LMO2, PTP4A1, SAP30, IRF1,
CANT1
